Organism: Homo sapiens
Source: Enrichr library L1000 Kinase and GPCR Perturbations
Set type: genes differentially expressed after knockdown, knockout, mutation or overexpression of the named gene
Resource: https://clue.io/

Up-regulated or higher (299):
ABCC5, ACVR1B, ADAMTS20, ADCYAP1R1, ADGRB3, ADGRE3, AGBL3, AIP, AKIRIN2-AS1, ALX4, AMELX, AMELY, ANAPC13, ANKRD36BP2, ANKS1B, APC2, ARL4C, ARSD, ASIC1, ASMTL-AS1, ATP11A, ATP6V0A2, ATP8B3, AVP, AZGP1P1,
BCO1, BFSP2, BLZF1, BMP8B, BRINP2, BTD, BTN2A3P, C5AR2, C6orf15, CACNA1G, CARS1, CASP5, CCN2, CDC42EP2, CDH22, CDK5RAP1, CENPA, CFAP74, CHRNA6, CHRNB3, CHRNB4, CLEC4E, CMTR1, CNGB3, COG2,
COX10, COX11, CPLX2, CPN1, CRACDL, CRIP1, CRYBG2, CSTA, CYLC1, CYTH3, DCAF13, DCAF17, DCHS2, DDX51, DHX16, DIAPH3, DICER1, DKFZP434C153, DLX6, DMC1, DNAJC10, DNASE2B, DNPH1, DOCK9, DTNB,
DYRK3, EDRF1, EEF1A1, EIF2B5, ELK4, EPHA5, ERBB3, ESRRA, EYA3, FAM110D, FAM163A, FAM204A, FAM66D, FAM76A, FAM86C1P, FAS, FBXO22, FETUB, FLRT1, FOXE3, FPR2, FYN, GABRG3, GALR1, GAN,
GAPDH, GJB5, GJC2, GLP1R, GP5, GPR31, GPR32, GRK2, GSTCD, GTF2E2, GUCY1A2, GUCY2F, H2BC11, HAND2, HCRTR1, HDAC6, HERC2P3, HES2, HEXA-AS1, HIP1R, HNF1A, HSF2, HYAL4, ID2B, IFNA10,
IFNA16, IFNA2, IFNA6, IFNA7, IGH, IGHMBP2, IKZF2, IL1RN, IL36G, JPH2, KCNV2, KERA, KIF25, KLHL29, KRT35, KRT37, KSR1, LAD1, LAMA1, LILRA1, LILRA3, LIMD1, LINC00588, LINC00837, LINC01711,
LIPF, LOC100130741, LOC284244, LOC400084, LPA, LRRC37BP1, LY6G6E, MAFK, MAGEB3, MAGEB4, MAPK14, MARS1, MAST2, MAU2, MBTPS1, METAP2, MFAP1, MIA2, MIOS, MKRN3, MLNR, MORC1, MPIG6B, MRPL19, MRPL48,
MTNR1A, MTX2, MYCNOS, MYL7, NADK, NCAM2, NDUFB7, NENF, NEU2, NFKB2, NHERF4, NKX2-5, NPC1, NRBF2, NUMA1, NUS1P3, OAZ2, OR2F2, OR2J2, OR5I1, OR7C2, OR7E24, PADI4, PAPOLB, PARP11,
PAX4, PCDHGB6, PDPR, PF4V1, PHF20L1, PHF3, PIK3R4, PILRA, PKP1, PLD1, POMC, PPFIA1, PRELID3A, PRIM2, PRO2012, PRSS22, PSEN1, PVR, QTMAN, RAD51, RARS2, RBM34, RBMY2FP, RERGL, RFTN1,
RGS6, RGS7, RNF6, RNGTT, RPE65, RPL21, RPL23A, RPL41, RPLP0, RPS10, RPS12, RPS13, RPS18, RPS24, RPS29, RTEL1, S100G, SBF1, SCCPDH, SCN5A, SDHB, SEMA4F, SHANK2, SLC15A1, SLC39A9,
SLC5A4, SLC6A2, SLCO1A2, SMCHD1, SMIM8, SNX17, SP2, SPACA1, SPIN2A, SSX7, STAT2, SUGP1, SUZ12, TAF6L, TAF7L, TAGLN, TBC1D30, TBL1Y, TCP10L, TEX12, THRA, TIMM8A, TLL1, TLR6, TMEM144,
TMEM242, TMPRSS15, TNNI3K, TOP3B, TPT1, TRAV8-3, TRBC2, TRIM46, TXNRD3, UBC, UBOX5, UNC93A, USP33, WSCD2, WTAP, XRCC4, ZBTB33, ZBTB7B, ZCCHC4, ZFPL1, ZNF221, ZNF287, ZNF45, ZNF576

Down-regulated or lower (300):
ABCC9, ACAD10, ACADVL, ACAP2, ACKR2, ADAM19, ADAMTS6, ADCY9, AGR2, AKAP5, AMHR2, AMOT, APAF1, APBA1, APOC4, ARHGAP1, ARHGAP35, ART1, BAZ1B, BCL7B, BCORL1, BEAN1, BICRAL, BMP10, BMP3,
BRSK2, BTBD7, C11orf16, CABIN1, CABP2, CALR, CAMSAP1, CAPN11, CATSPERG, CCDC134, CCDC30, CCDC40, CCDC57, CCIN, CCL13, CCL16, CDH6, CDHR1, CDKL2, CDKL5, CELSR3, CEMIP2, CEMP1, CEP97, CHAF1A,
CHRM4, CHRNE, CIZ1, CLCN1, CLDN16, CNTLN, COL19A1, CPA1, CPNE7, CROCC, CRX, CRYBB2P1, CRYGC, CSTF2T, CUL7, CYCS, CYRIB, DALRD3, DCAF1, DCAF8, DCLK2, DENND4C, DHRS12, DHTKD1, DIS3,
DNAH2, DOHH, DOLPP1, DOP1B, DRC11, DRC4, DSTYK, DUX1, DYNC2I1, EFR3B, ELP6, EP300, EPYC, ERC2-IT1, ERICH1, ETAA1, ETV2, FAM120C, FBXL18, FGF18, FGF6, FKBP4, FLCN, FN3K, FOXC2,
FZD7, GABRB2, GABRR2, GCAT, GHR, GJA1, GJA8, GJD2, GLP2R, GLYR1, GNAI2, GOLGA1, GPR107, GPR45, GPR75, GSN-AS1, GTSE1, GUCY1B2, H1-6, H2AP, H2AX, H4C5, H6PD, HAUS5, HIF3A,
HOXA4, HOXA6, HOXC8, HSD17B8, HSPB2, HTR1A, IBA57, IL12RB1, INTS1, INTS3, ISG20L2, ITGAE, JMJD6, KAT8, KCNA2, KCNAB2, KCNIP2, KCNJ9, KCTD7, KDM4A, KDM4C, KHDC4, KIF1C, KIF26B, KIR2DS1,
KIR3DL3, KIR3DX1, KIRREL1, KLK15, KRTAP5-9, LMCD1, LOC100131825, LOC100287590, LOC100294145, LOC100507619, LOC202181, LOC729164, LOC79999, MAP1A, MAP3K3, MAP7D3, MASP2, MC1R, MC3R, MEF2D, MEIS2, MELTF, MGAT5, MICOS10P1, MKS1,
MMP24, MRTFA, MTCL2, MTMR8, MYO1C, NCDN, NCKIPSD, NEK1, NFATC2IP, NHLH1, NMRK2, NOS1, NR1I3, NRF1, NTF3, NUP160, NUP214, OPRD1, OR3A2, OTOF, OTOR, OTUD4, PART1, PCDHA3, PCDHGA1,
PEG10, PER1, PFKFB4, PFN1, PHACTR4, PHAF1, PHC3, PHF8, PIN1P1, PKNOX1, PLA2G2E, POLR3E, POU3F2, PPARD, PPIEL, PPIL6, PPP2R5A, PPP6R2, PPRC1, PRDM2, PRKAA2, PRKACA, PRKCG, PRLH, PRR14,
PRR14L, PRR16, PRR5L, PTGDR, PTGER1, PTPN1, RAB2A, RARB, RASAL2, RASGRP2, RBM12, RBM4B, RECQL5, RENBP, REST, RFWD3, RHBG, RHO, RMND5B, ROCK2, RRN3P1, RSPH14, RUSF1, SAP30L, SCN2B,
SCN8A, SCUBE3, SEMA4G, SETD2, SGCD, SLC19A2, SLC38A7, SLC9A3, SMAD6, SMC1A, SMG6, SMG7, SNAPC4, SORBS2, SSX3, ST7L, SUGP2, SYDE1, SYNC, SYT12, TAAR5, TACR1, TAOK2, TBC1D29P, TBXAS1,
TCP10L3, TIMELESS, TJP1, TNRC6B, TPM2, TPSD1, TRIM3, TTC21B, TTPA, UCP3, USP22, VAC14, VPS53, VSIG10, WIZ, WT1-AS, XAB2, XRCC1, ZCCHC14, ZNF154, ZNF3, ZNF335, ZNF444, ZNF467, ZNF669

Gene set: IKBKB knockdown 96h HA1E
